Organism: Homo sapiens
Source: Harmonizome dataset Tahoe Therapeutics Tahoe 100M Perturbation Atlas
Set type: drug perturbation
Association: gene-drug perturbation associations by differential expression of gene following drug perturbation
Measurement: gene expression by RNA-seq

Increased expression (100):
HSP90AB1 PABPC1 HSPD1 NCKAP1 NPM1 WDR43 HNRNPA2B1 ADAM9 RHEB ZNF292 PUM1 THBS1 ACSL3 TPM3 TSC22D2 RBM39 PCBP2 MDM2 USP3 YWHAE LUC7L3 PEG10 HNRNPDL NOP58 LYPLA1
CDC73 VAPA EEF1A1 HNRNPU MATR3 ELOVL5 PSMD14 DNAJC5 FUBP1 H1-4 FXR1 SFPQ EIF4G1 SP3 HSP90AA1 ACTR3 RBM33 CAPZA2 HIF1A PPP2CA KDM1A EWSR1 IPO7 PTK2 GLS2
TMEM64 QKI PPP1CB CCT5 TRA2A MEMO1 ANLN DHX15 RYBP POLR2B SRSF3 BCLAF1 RANBP9 EEF2 CSDE1 HDAC9 AHCTF1 MKLN1 EVI5 ITGB1 DMXL1 FIGN IPO5 ELF2 ANXA2
SF3B1 EPB41L2 TBC1D12 NOC2L HNRNPM GPCPD1 TLK2 KMT2E IQGAP1 UBQLN1 OSBPL9 MORF4L1 DHX9 MTF2 HNRNPH3 HYCC2 PTPN11 ANKRD11 CCT2 CCNL1 RFX7 MB21D2 RIOK3 PRTG ATG5

Decreased expression (100):
COL11A1, VIM, CADM2, IMMP2L, TMSB10, ERBB4, CDH6, PCDH9, PCLO, COL3A1, GAPDH, CDH10, ADGRL2, COL1A2, RPS8, RPS16, COL5A2, TPT1, PTMA, CTNNA2, CTNNA3, TENM3, ANKRD12, RPS6, RPL35A,
ENO1, PARD3B, WSB1, ROBO1, GNAS, MARCKS, MDK, PHIP, NR2F1, ACTG1, RBMS3, NUCKS1, P4HA1, RPL23, HCN1, RPL19, RPL37, PGK1, LRRC4C, GALNTL6, B2M, NCAM2, HMCN1, PRELID2, ADGRV1,
CNRIP1, GPC3, H1-0, HSP90B1, HSPA5, FTL, MYL12B, IRF2BP2, HS3ST5, RPLP1, RPS13, EIF1, RPL31, PLPP1, ISG15, ITGAV, CSMD3, SEMA3A, FST, UACA, KCTD16, RPL11, RAD51B, SAMD4A, NACA,
RPS19, NTM, RPS12, SOX2, NRG1, RPS21, SLC5A3, LPIN2, HSPB1, APOE, S100A10, MAML2, SCD, PRRC2C, NEBL, SLIT2, RPLP0, LOC112694756, SQSTM1, TENM2, RPL37A, PNRC1, RPS3, PCDH7, RPS25

Gene set: Perindopril (erbumine)_NCI-H661
Perindopril (erbumine) perturbation in NCI-H661 cell line (Tahoe Therapeutics)
